Set: Pitavastatin (Calcium)_LOX-IMVI
Species: Homo sapiens
Database: Harmonizome dataset Tahoe Therapeutics Tahoe 100M Perturbation Atlas
Description: Pitavastatin (Calcium) perturbation in LOX-IMVI cell line (Tahoe Therapeutics)
Set type: drug perturbation
Association: gene-drug perturbation associations by differential expression of gene following drug perturbation
Measurement: gene expression by RNA-seq

Increased expression (100):
KLF7 HSP90AB1 AHNAK FTL ELL2 MDM2 PLEC NAMPT KLF6 KDM3A MAP4K4 NPM1 PPP1R15A SPAG9 SERINC1 H1-0 YWHAZ ADAM19 HNRNPA2B1 EIF1 TPI1 ATP13A3 RTN4 ITGB1 HSPA8
MYH9 OGA CDK17 NCKAP1 HNRNPH1 VCL RAD21 EIF4A1 SYNCRIP HIF1A TPM3 HNRNPA1 ABI1 USP15 NEK7 ZFC3H1 APP STK17A PHC2 STC1 EIF4G2 ZNF217 EMP1 GLS2 RBM33
PHF3 SPRED1 TEX10 ATP2B1 PTPN1 GPCPD1 DDX5 RHOA LOC112694756 RPS15A PLAUR RPL4 VGF DGKD BRD2 H1-4 MARCHF6 TNFRSF10B CUL3 RPL3 NUP153 ZMYM2 CD59 EIF4B FLNA
SPRY4 PSME4 TOP1 SPRED2 MED13L BTBD10 BZW1 CAPRIN2 PLIN2 SCD ARGLU1 HNRNPU UBR5 FLNB TM4SF19 TXNRD1 CDYL2 WWTR1 RYK SMURF2 ICE1 FMNL2 LMNA RIOK3 BHLHE40

Decreased expression (100):
VIM, GAPDH, EFNA5, MMP12, RPS6, PHACTR1, DTNA, PABPC1, SLC8A1, PRKG1, CALD1, CDH13, RBMS3, EGR1, ADAMTS6, PBX3, POTEF, PLEKHA5, LIMCH1, HSP90AA1, LSAMP, HSP90B1, SIPA1L3, IGF2BP2, PTPRG,
SAMD3, RUNX1, ABL2, EXT1, NAV1, ACTG1, P4HA1, P4HB, TPM4, C2CD2, KIAA1217, GPC6, MYO10, RPL35A, ALCAM, MAP3K20, AKAP12, PRKCE, HDAC9, CFAP251, AGAP1, FN1, TRIO, BPTF, JUN,
KDM2A, LIMS1, MAPKAP1, SBF2, PACS1, USP34, TANC2, FOXP1, NDRG1, PTPRD, PLOD2, ZCCHC7, JMJD1C, NEDD4, HMGA1, RBPJ, CDK6, KDM2B, HERC4, MSANTD3, VDAC1, MCL1, RPL5, CNOT2, SRGAP1,
CUX1, MAP4, SASH1, KIAA1549L, RPS13, MKI67, DOCK4, RNF213, IMMP2L, FOSL1, ANK3, TPT1, RPLP1, RPS8, MSR1, ADAM9, MAML2, LIMA1, DSCAM, PTK2, EGFR, ARFGEF3, WWC1, TEAD1, SEMA3C
